Organism: Homo sapiens
Source: Enrichr library L1000 Kinase and GPCR Perturbations
Set type: genes differentially expressed after knockdown, knockout, mutation or overexpression of the named gene
Resource: https://clue.io/

Up-regulated or higher (300):
ACACB ACTN4 ACTR5 ADAM30 ADCYAP1R1 ADIPOQ AGRP ALX4 ANGEL1 AP5S1 APEX1 APIP APOM APOOL ARMC6 ASH1L ATP5MC3 ATP6V1G1 BAZ2B BCAS2 BCO1 BICDL1 BIN3-IT1 BPTF C6orf62
CAMLG CASP2 CCDC22 CCDC87 CDKAL1 CEP57 CEPT1 CGREF1 CHN2 CHRND CLXN CMKLR1 CNNM1 COPS2 COQ7 COX5B CR1 CRK CSNK1A1 CTDP1 CYTH4 DBF4B DCAF13 DDX4 DLGAP4
DNASE1L3 DOCK9 DUS2 E2F3 EEF1A1 EEF2 EFR3B EIF3G ELOC ELP6 ENGASE ENPP4 EPCAM ERICH1 ETAA1 FAF2 FAM174C FAM182B FAM215A FANCF FBXL8 FBXO11 FBXO2 FLRT2 FN3K
FOXG1 FRAT2 FRMPD4 FRYL FSTL4 FZD8 GDF11 GDF5 GEMIN7 GFRA2 GLYR1 GON4L GOSR2 GPR4 GPRC5C GRK6 GRM2 GTF3C5 H4C7 HAUS2 HCG4 HELLS HGC6.3 HIVEP3 HMGCL
HMGXB3 HOXA10 HOXD10 HOXD9 HPS6 IFNA6 IFT57 IL22 IL36G IMPACT INO80D IQCB1 ITGBL1 ITPK1 ITSN2 JRKL KANSL3 KAT6B KCNC2 KCNG1 KCNIP2 KCNJ4 KDM5A KLHL26 KLHL35
KLHL7 KMT2D LAMC3 LARP7 LAS1L LCT LDB1 LDLR LILRA6 LIPE LMAN2 LOC100131510 LOC100506162 LOC399904 LPAR4 LTB4R LTBP3 LYN MAGEH1 MAP2K5 MAST2 MAX MBD2 MCAT MCFD2
MCM3AP MCOLN3 MED18 MGAT1 MKNK2 MRPS33 MRTO4 MTCL2 MTMR12 MTX2 MXD4 MYC MYF5 MYO5A MYO9B MYRIP NAA40 NCAPH2 NDUFB3 NEDD4 NEU2 NIPBL NLRX1 NOP16 NR1I3
NRBF2 NRP1 NTAN1 NUDCD3 NUDT9 NUP62CL NXPH4 OCLM ODZ3 OR7E14P OSTF1 P2RX7 PAX2 PCDHGA3 PDE11A PDPK1 PEG3 PFKL PFKP PGAP4 PGLS PIK3R5 PIN1P1 PKD1P1 PLEKHO2
PMVK POLDIP2 PQBP1 PRDX2 PRICKLE3 PRPH2 PRRX2 PTPN21 PYROXD1 RARS1 RBM26 RBM7 RBMX2 RCVRN RGL1 RIF1 RMND5B RNF40 RPL21 RPL23A RPL27 RPL41 RPLP0 RPLP2 RPS12
RPS15A RPS18 RPS24 RPS27A RPS2P45 RPS4X RRP1 RRP12 RRP7A SCAPER SCTR SEMA6C SERPINA10 SH3GL3 SLC1A4 SLC25A16 SLC25A32 SLC25A4 SLC2A8 SMG5 SNX13 SOCS1 SOX4 SRM SRPK2
ST8SIA1 ST8SIA5 SUGP1 SYDE1 SYK SYN3 TAOK2 TBX6 TFR2 THRAP3 TIAL1 TMEM115 TMEM120B TMEM143 TMEM209 TNFRSF1B TOR1A TRAP1 TRBC2 TRIM52 TRMT1 TTPAL TUBGCP2 TUBGCP5 UFL1
UNKL UTP14C VAV3 VLDLR VPS33A VPS53 WDR73 WWP2 YBX2 YIPF6 YPEL1 YY2 ZC3H7B ZFYVE9 ZGPAT ZNF174 ZNF224 ZNF236 ZNF335 ZNF468 ZNF562 ZNF771 ZPR1 ZSCAN16 ZZEF1

Down-regulated or lower (300):
AAK1 ABCG4 ADAMTSL4 ADCY10 ADRA1B AFF2 AKAP5 ALOX12B ALPG ALPP ANKRD34C ANP32A-IT1 AP4E1 APLNR APOL5 ARHGDIB ARHGEF16 ARHGEF18 ARMC8 ASCL3 ATP2B4 B3GALNT1 B3GALT5 B3GNT2 BBS9
BCAN BID BLCAP BMP8B BORCS8 BPY2 BTNL2 BTNL8 BTRC C1R CAMK4 CAMTA1 CBR1 CCDC134 CCDC86 CDC7 CDIPT CDY1 CFAP43 CHIA CHRNA6 CLCN2 CLIC4 CNGB3 COX10
CROCCP2 CTDSPL CTNS CYP2C19 DAPK2 DKFZP434C153 DLEU1 DNM1 DOCK2 EIF2AK1 ELF3 ENTPD2 ERLIN1 ESRRA EXOSC1 FAIM2 FAM13C FARSA FLT3LG FMO6P FPR1 FRK FSCN3 GABRA3 GAD2
GARNL3 GCM2 GFRA3 GLRA3 GNG3 GNPDA1 GPR75 GSN-AS1 GSTA3 GYS1 H2BC3 H4C2 H4C6 HAB1 HADH HDGF HERC4 HMCES HMGCS1 HNF4G HSD17B7 HSD3B1 IFNA1 IFT140 IFT46
IKZF3 IL12B IL13RA1 IL18RAP IL3 IL36A IQCH ITGB1 ITPKB JADE3 JMJD6 KCNJ3 KCTD2 KDM3A KIFC3 KLHDC8A KPNA3 KRT35 LARP4B LIPC LMBR1L LOC100127886 LOC100505960 LPA LPCAT4
LRP2 LTA LUZP2 MACIR MAGEB4 MAGIX MAGT1 MAP4K2 MAPRE3 MARCKS MAS1 MASP1 MBL1P METTL16 MGAT5 MGC13053 MIA2 MIER2 MMP19 MORC1 MR1 MROH9 MRPS27 MTMR7 NAALAD2
NAGA NBL1 NDUFA8 NDUFC1 NFKBIA NHEJ1 NIN NLRP2 NMBR NOVA1 NPAP1 NRTN NUDT7 OAS1 OMG OPN3 OPRM1 OR2B2 OR3A2 OR52A1 OR7E156P PAGR1 PAK1 PAPOLB PARD6B
PBOV1 PCDHGC3 PCYT1A PDE6C PDE8A PEX11B PHEX PIK3C3 PIR PISD PLIN2 POLR2C POLR2K POU3F1 PPEF2 PPP1R17 PPP1R26 PPP4R2 PRIM2 PRKD2 PRSS22 PRY PSG2 PTGDR PTH
PTTG2 PXN RAB9BP1 RAD21L1 RAD51D RB1 RBBP7 RBMY2FP RECQL5 REEP1 RHO RIBC2 RIPOR1 RIT1 RNF114 RNF2 RPS14 RPS28 RPS3 RPS5 RUNX2 S100A5 SCAND2P SCIN SDF2L1
SERGEF SIRPB1 SKP2 SLC14A2 SLC18A1 SLC24A2 SLC25A1 SLC25A30 SLC26A6 SLC2A11 SLC35B1 SLC46A3 SLC5A4 SLC6A13 SLC6A20 SMPD1 SNAP25 SNX6 SOX2 SPATA31F2P SPICE1 ST3GAL4 STAMBPL1 SYNGR1 TAAR3P
TAS2R13 TAS2R4 TCP10L3 TENM4 TEX12 TFDP1 TIMELESS TMEM109 TMEM214 TMEM50A TMEM62 TMLHE TMUB2 TNK1 TOM1 TOP3A TPI1 TRAFD1 TRIM10 TRMT61B TRPC3 TRPM3 TSC22D2 TSPAN3 TTPA
TTTY2 TUBA4B TUBGCP4 TXNRD3 UBA7 UBE2L6 USP21 VDAC3 VENTXP1 VRK3 ZBTB33 ZFY ZKSCAN8 ZNF16 ZNF221 ZNF225 ZNF355P ZNF407 ZNF41 ZNF484 ZNF550 ZNF675 ZNF695 ZNF780B ZNF81

Set: HCN3 knockdown 96h A375
